Set: PDGFBB-HS578T
Species: Homo sapiens
Database: Enrichr library LINCS L1000 Ligand Perturbations
Set type: genes differentially expressed after treatment with a ligand
Resource: https://clue.io/

Up-regulated or higher (159):
ADAMTS1 AFP AGO2 AHNAK AKAP12 ANXA2 ARPC1B ASCL1 ATF3 BGN BHLHE40 BMP2 BTG2 C7 CASP10 CASP2 CCL2 CCL20 CCN1 CCNB2 CCND1 CD55 CD83 CD9 CDKN1A
CEBPD CFI CPE CREM CSGALNACT1 CSGALNACT2 CXCL1 CXCL14 CXCL2 CXCL3 CXCL8 DDX21 DKK1 DLK1 DLX2 DMTF1 DUSP4 DUSP5 DUSP6 EGR1 EGR2 EGR3 EMP1 EPHA2 FABP4
FASTKD5 FBP1 FCN1 FOS FOSB FOSL1 FZD6 G3BP2 GABPB1 GATA3 GEM GNAS HBB HBEGF HES1 HHEX HNRNPH1 HSPA8 IER2 IER3 IGF2BP3 IGFBP5 IL6 JMJD6 JUN
JUNB KCNJ15 KCNJ16 KLF10 KLF6 LAMC2 LAPTM4B LGALS3 LIF LMO3 LOC100505650 LPL LTB MAFF MAGEA12 MAGEA3 MAGEA6 MAP2K3 MGP MIR22HG MSLN MT1E MT2A MXRA5 MYC
MYH10 NEDD9 NFKBIA NINJ1 NKX2-1 NQO1 NR4A1 NR4A2 NR4A3 NTRK2 PDE9A PHLDA1 PHLDA2 PLAT PLAUR PTGS2 PTK2 RBBP8 RCAN1 RELB RGCC RGS1 RRS1 SDC4 SERPINA3
SERPINE1 SFRP1 SGK1 SH2B3 SIK1 SLC16A4 SLC20A1 SLC35D1 SMAD3 SORL1 SOWAHC SOX9 SPARC SPHK1 SRRM2 STC1 STK17A TBC1D9 TCIM TENT5A TGFA TGFBR3 TICAM1 TMEM243 TNF
TNFAIP3 TNFRSF10B TNFSF4 UXS1 WWTR1 YME1L1 YRDC ZC3H12A ZFP36

Down-regulated or lower (153):
ABL1 ACD ADH5 AKAP7 AKR1B10 ALDH2 ALDH3A1 ALDH3A2 ALDH7A1 AMIGO2 APLP1 APOD ARPP21 ASS1 BASP1 BCKDHB C2CD5 CA12 CD24 CDK16 CDKN1B CDO1 CEP57 CFDP1 CHAC1
CLGN CLN3 CNOT4 COG7 CPA3 CSRP2 CST1 CTH CTSA CXCL12 DAAM2 DSP EBNA1BP2 EFEMP1 EGLN3 EHMT2 ENPP2 EXPH5 F12 FBXO11 FGB FHL1 FKBP11 FLG FOXG1
GABRP GATM GJA1 GLUL GM2A GPR37 GRB7 GREM1 GSTA4 HAL HILPDA HLA-DQA1 HLA-DQB1 HMGN3 HPGD IGFBP2 IGFBP4 IGKV4-1 INHBB INSM1 IQGAP2 KMO KRT23 KRT4 KRT5
LBH LDB2 MAP1B MAP4K4 MAP7 MCOLN1 MEIS1 MEST MOBP MTSS1 MYO1B NDRG2 NEAT1 NR5A2 NREP NUPR1 NUSAP1 OSR2 PAIP1 PAX6 PBX1 PEG10 PKIG PKP2 PLAGL1
PLEKHA5 PLPP2 PLPP3 POLR2I POU2AF1 PTN RAD23B RARRES2 REEP1 RRAGD RRM2 S100A7 S100P SCARB1 SCD SCGB2A1 SCGB2A2 SDC1 SERPINB3 SERPINB4 SERPING1 SFN SKP2 SLC12A2 SLC1A3
SLC25A46 SLC38A1 SLC5A6 SMYD2 SPINK5 STX4 SULT1C2 SYBU TCF4 TGM2 TIMP2 TM4SF4 TOP2A TPD52L1 TPM1 TSC22D1 TTC39A TUBB4A UBL5 UGP2 UGT2B4 VPS72 WASHC4 WDTC1 XPNPEP1
YWHAE ZNF292 ZNF586
